foliosidine-6057
Homo sapiens, Harmonizome dataset CMAP Signatures of Differentially Expressed Genes for Small Molecules

Set type: small molecule perturbation
Association: gene-small molecule associations by differential expression of gene following small molecule perturbation
Measurement: gene expression by microarray

Increased expression (97):
- CST4 (cystatin S)
- CCPG1 (cell cycle progression 1)
- CPNE7 (copine 7)
- EZR (ezrin)
- SNCA (synuclein alpha)
- CD209 (CD209 molecule)
- PRB1 (proline rich protein BstNI subfamily 1)
- CD58 (CD58 molecule)
- PLCB2 (phospholipase C beta 2)
- SRGAP3 (SLIT-ROBO Rho GTPase activating protein 3)
- ACAA2 (acetyl-CoA acyltransferase 2)
- CCDC85B (coiled-coil domain containing 85B)
- TMEM144 (transmembrane protein 144)
- FUT6 (fucosyltransferase 6)
- PRKCQ (protein kinase C theta)
- GSTA3 (glutathione S-transferase alpha 3)
- MST1R (macrophage stimulating 1 receptor)
- PGR (progesterone receptor)
- CIDEB (cell death inducing DFFA like effector b)
- LATS1 (large tumor suppressor kinase 1)
- NTNG1 (netrin G1)
- ANK1 (ankyrin 1)
- FGF4 (fibroblast growth factor 4)
- AMBP (alpha-1-microglobulin/bikunin precursor)
- SLCO4C1 (solute carrier organic anion transporter family member 4C1)
- SIPA1L3 (signal induced proliferation associated 1 like 3)
- MADCAM1 (mucosal vascular addressin cell adhesion molecule 1)
- LHX3 (LIM homeobox 3)
- AIF1 (allograft inflammatory factor 1)
- SLC2A3 (solute carrier family 2 member 3)
- BICDL1 (BICD family like cargo adaptor 1)
- HLA-DRB6 (major histocompatibility complex, class II, DR beta 6 (pseudogene))
- RHBG (Rh family B glycoprotein)
- MGAT5 (alpha-1,6-mannosylglycoprotein 6-beta-N-acetylglucosaminyltransferase)
- DRC11 (dynein regulatory complex subunit 11)
- CCKAR (cholecystokinin A receptor)
- KCNJ15 (potassium inwardly rectifying channel subfamily J member 15)
- ATPAF2 (ATP synthase mitochondrial F1 complex assembly factor 2)
- ALK (ALK receptor tyrosine kinase)
- PDE12 (phosphodiesterase 12)
- PCDHB13 (protocadherin beta 13)
- PPP2CB (protein phosphatase 2 catalytic subunit beta)
- TPMT (thiopurine S-methyltransferase)
- IGFBP3 (insulin like growth factor binding protein 3)
- ICOSLG (inducible T cell costimulator ligand)
- LIM2 (lens intrinsic membrane protein 2)
- OXCT2 (3-oxoacid CoA-transferase 2)
- SGCD (sarcoglycan delta)
- UPF3A (UPF3A regulator of nonsense mediated mRNA decay)
- PRKG2 (protein kinase cGMP-dependent 2)
- CD300C (CD300c molecule)
- IGKV1D-13 (immunoglobulin kappa variable 1D-13)
- KMT2A (lysine methyltransferase 2A)
- ZNF710 (zinc finger protein 710)
- ATXN7L1 (ataxin 7 like 1)
- HPR (haptoglobin-related protein)
- EDN2 (endothelin 2)
- DAPK1 (death associated protein kinase 1)
- PTHLH (parathyroid hormone like hormone)
- DEFB126 (defensin beta 126)
- SLC9A8 (solute carrier family 9 member A8)
- KDM4B (lysine demethylase 4B)
- IGF2BP3 (insulin like growth factor 2 mRNA binding protein 3)
- POU3F4 (POU class 3 homeobox 4)
- EVI2B (ecotropic viral integration site 2B)
- CCR7 (C-C motif chemokine receptor 7)
- ARHGEF38 (Rho guanine nucleotide exchange factor 38)
- CD79A (CD79a molecule)
- LRRC75B (leucine rich repeat containing 75B)
- LINC03124 (long independently transcribed non-coding RNA 3124)
- ATF7 (activating transcription factor 7)
- PPP1R37 (protein phosphatase 1 regulatory subunit 37)
- C11orf21 (chromosome 11 open reading frame 21)
- ECE1 (endothelin converting enzyme 1)
- MYL10 (myosin light chain 10)
- TCN1 (transcobalamin 1)
- MAGEA6 (MAGE family member A6)
- LUZP4 (leucine zipper protein 4)
- COQ8B (coenzyme Q8B)
- GFER (growth factor, augmenter of liver regeneration)
- HRH3 (histamine receptor H3)
- PDLIM5 (PDZ and LIM domain 5)
- GLP1R (glucagon like peptide 1 receptor)
- SSX1 (SSX family member 1)
- BIN1 (bridging integrator 1)
- THBS4 (thrombospondin 4)
- EXTL3 (exostosin like glycosyltransferase 3)
- ST3GAL6 (ST3 beta-galactoside alpha-2,3-sialyltransferase 6)
- HSF1 (heat shock transcription factor 1)
- FBXO21 (F-box protein 21)
- IL1R2 (interleukin 1 receptor type 2)
- CRH (corticotropin releasing hormone)
- LRRC37BP1 (leucine rich repeat containing 37B pseudogene 1)
- RIF1 (replication timing regulatory factor 1)
- CLEC11A (C-type lectin domain containing 11A)
- CPED1 (cadherin like and PC-esterase domain containing 1)
- NHERF2 (NHERF family PDZ scaffold protein 2)

Decreased expression (99):
- CTSF (cathepsin F)
- BMP4 (bone morphogenetic protein 4)
- SLC6A20 (solute carrier family 6 member 20)
- MORN1 (MORN repeat containing 1)
- SEMA7A (semaphorin 7A (JohnMiltonHagen blood group))
- SLC12A8 (solute carrier family 12 member 8)
- B3GALT4 (beta-1,3-galactosyltransferase 4)
- DES (desmin)
- CHRNA9 (cholinergic receptor nicotinic alpha 9 subunit)
- PRPH (peripherin)
- CUZD1 (CUB and zona pellucida like domains 1)
- CGREF1 (cell growth regulator with EF-hand domain 1)
- ZBTB22 (zinc finger and BTB domain containing 22)
- DDX54 (DEAD-box helicase 54)
- CAPN15 (calpain 15)
- CATSPERZ (catsper channel auxiliary subunit zeta)
- CLDN17 (claudin 17)
- CRMP1 (collapsin response mediator protein 1)
- SLC17A2 (solute carrier family 17 member 2)
- UPK3B (uroplakin 3B)
- FLT4 (fms related receptor tyrosine kinase 4)
- BAHCC1 (BAH domain and coiled-coil containing 1)
- CORO7 (coronin 7)
- DNM3 (dynamin 3)
- KREMEN2 (kringle containing transmembrane protein 2)
- CRYGC (crystallin gamma C)
- SDC3 (syndecan 3)
- FKBP1B (FKBP prolyl isomerase 1B)
- FBXW4P1 (F-box and WD repeat domain containing 4 pseudogene 1)
- PTPN14 (protein tyrosine phosphatase non-receptor type 14)
- CFAP69 (cilia and flagella associated protein 69)
- CPB1 (carboxypeptidase B1)
- DYRK3 (dual specificity tyrosine phosphorylation regulated kinase 3)
- CCDC85C (coiled-coil domain containing 85C)
- PLD3 (phospholipase D family member 3)
- HDAC11 (histone deacetylase 11)
- PDE5A (phosphodiesterase 5A)
- MMP3 (matrix metallopeptidase 3)
- TOM1 (target of myb1 membrane trafficking protein)
- SOAT2 (sterol O-acyltransferase 2)
- KDM5C (lysine demethylase 5C)
- PAQR4 (progestin and adipoQ receptor family member 4)
- DBF4B (DBF4B-CDC7 kinase regulatory subunit)
- SEMA6D (semaphorin 6D)
- ZNF324 (zinc finger protein 324)
- ACADS (acyl-CoA dehydrogenase short chain)
- EFNA3 (ephrin A3)
- SLC12A6 (solute carrier family 12 member 6)
- GSTP1 (glutathione S-transferase pi 1)
- ZNF532 (zinc finger protein 532)
- LRRC37A3 (leucine rich repeat containing 37 member A3)
- TSNAXIP1 (translin associated factor X interacting protein 1)
- ZNF442 (zinc finger protein 442)
- PHOX2A (paired like homeobox 2A)
- NLRX1 (NLR family member X1)
- SAA4 (serum amyloid A4, constitutive)
- NEUROD4 (neuronal differentiation 4)
- TMEM242 (transmembrane protein 242)
- MANBA (mannosidase beta)
- PACS1 (phosphofurin acidic cluster sorting protein 1)
- FGL1 (fibrinogen like 1)
- ATAT1 (alpha tubulin acetyltransferase 1)
- RNF2 (ring finger protein 2)
- VIPR1 (vasoactive intestinal peptide receptor 1)
- OR1D2 (olfactory receptor family 1 subfamily D member 2)
- CPA4 (carboxypeptidase A4)
- CEACAM4 (CEA cell adhesion molecule 4)
- ART1 (ADP-ribosyltransferase 1)
- BGLAP (bone gamma-carboxyglutamate protein)
- RNF39 (ring finger protein 39)
- ASAP3 (ArfGAP with SH3 domain, ankyrin repeat and PH domain 3)
- SRPX (sushi repeat containing protein X-linked)
- HOXC10 (homeobox C10)
- KBTBD11 (kelch repeat and BTB domain containing 11)
- PPIP5K1 (diphosphoinositol pentakisphosphate kinase 1)
- MRPS18C (mitochondrial ribosomal protein S18C)
- ITPKB (inositol-trisphosphate 3-kinase B)
- PLEKHO2 (pleckstrin homology domain containing O2)
- MAP2 (microtubule associated protein 2)
- NPR3 (natriuretic peptide receptor 3)
- IL2RB (interleukin 2 receptor subunit beta)
- MAP4K2 (mitogen-activated protein kinase kinase kinase kinase 2)
- RAD54L2 (RAD54 like 2)
- ABCC4 (ATP binding cassette subfamily C member 4 (PEL blood group))
- CIC (capicua transcriptional repressor)
- ZNF862 (zinc finger protein 862)
- PPP1R9A (protein phosphatase 1 regulatory subunit 9A)
- COBL (cordon-bleu WH2 repeat protein)
- C1QB (complement C1q B chain)
- BCL2A1 (BCL2 related protein A1)
- OR7E156P (olfactory receptor family 7 subfamily E member 156 pseudogene)
- LMX1B (LIM homeobox transcription factor 1 beta)
- HDAC5 (histone deacetylase 5)
- PCDHGB5 (protocadherin gamma subfamily B, 5)
- S100A9 (S100 calcium binding protein A9)
- SYCP2 (synaptonemal complex protein 2)
- EXD3 (exonuclease 3'-5' domain containing 3)
- CHRNB2 (cholinergic receptor nicotinic beta 2 subunit)
- FURIN (furin, paired basic amino acid cleaving enzyme)
